Organism: Rattus norvegicus
Source: Enrichr library DrugMatrix
Set type: genes differentially expressed in rat or human cells and tissues after a compound
Resource: https://ntp.niehs.nih.gov/drugmatrix/

Up-regulated or higher (346):
Tgoln2, Tagln2, Pdlim1, Tgm2, Ywhah, Tmem65, Kat2b, Ets1, Rps11, Ifrd1, Snrpel1, Pmp22, Htra3, Gadd45a, Myo9b, Kdelr1, Resf1, Dstn, Plcg1, Cpt1b, Cdipt, Sf3b3, Katnbl1, Sdcbp, Acta1,
Tsen34, Kcna2, Rps19, Alas1, Trex1, Col4a1, Prpf6, Cdk19, Cic, Rtl8a, Tfam, Mtus1, Fitm1, Slpi, Ccng1, Dab2ip, Stmn1, Nlgn2, Akt1, HIAT1, Tln2, Xpo1, Cand1, Abi1, Cs,
Cycs, Rbbp7, Pi4ka, Acot13, Vps51, Ppp1cb, Sorbs1, Irf2bpl, Btbd10, Ubr5, Serpini2, Sorbs2, Spag9, Cav1, Cox18, Pdlim3, Bckdhb, Slco2b1, Prc1, Ghdc, Aldh6a1, Lgals3bp, Cdadc1, Rtn1, LOC100910558,
Dennd5a, Neurl2, Inpp5a, Bzw2, Chst10, Rhoa, Rpsa, Cnn3, Tnfrsf12a, Depp1, Hmgn1, Hspb7, Flna, Stx4, Obscn, Stat3, Dyrk2, Pabir1, Cox10, Col4a5, Dlat, Cnot10, Cfap20, Ncoa1, Asxl1,
Fgl2, Rpl10a, Laptm4b, Tnni3, Tspan12, Ndufa10l1, Anp32e, Adamts1, Raly, Fblim1, Ppif, Rmnd5a, Numa1, Park7, Txnip, Fbxw11, Clic2, Txn1, Hadh, Ldb3, Ttc1, Xirp1, Sfpq, Gask1b, Pcolce,
Lum, Glul, Diaph1, Cdk1, Rcn3, Actn2, Ctnnal1, Ppfibp1, Hspa8, Ldhal1, Slu7, Per1, Micos10, Tnni3k, Armc10, Atp6v1f, Mgp, Timm10, Atp2b1, Tcp1, Med1, Cebpd, Nnt, Atp1b1, Plat,
Ankrd10, Vim, Csrp3, Arf4, Rock2, Ing4, Ankrd13c, Sf3b2, Qki, Mgat3, Pyroxd2, Psme4, Pnrc2, Ptcd3, Cops6, Myh9, Akt2, Chchd3, C10h17orf58, Hmga2, Srsf11, Gspt1, Mrps5, Wdr13, Rnf7,
Rps20, Zc3h15-ps3, Sdf4, Ddx27, Lmcd1, Decr1, Ola1, Hspe1, Eif4g2, Sulf2, Tns1, Mmp2, Dctpp1, Fahd2a, Atp5f1a, Map4k3, Nexn, Tln1, Ube2j2, Lmod2, Mbtps1, Vegfa, Adora3, Myadm, Mxd4,
Ccl2, Hk1, Acadvl, Hrg, Rack1, Dnajc8, Nfib, Rnf10, Marchf6, Hnrnpm, Tpm2, Pld2, Rps15, Lage3, Zfp330, Dync1li2, Ccn2, Abhd8, Tmem134, Abra, Ndufb10, Pdp1, Polr2f, Scn7a, Pdlim5,
Tmod1, Smim3, Tarbp2, Snx3, Nptxr, Ak3, Sparcl1, Itga7, Fth1, Ergic1, Stk10, Cdc50a, Loxl1, Efr3a, Trappc13, Glod5, P4hb, Ppp2ca, Selenof, Perp, Rbis, Hnrnpa1, Psmd2, Banf1, Ndufa5,
Fkbp1a, Hip1r, Postn, Ctla2a, Npm1, Uba2, Klc1, Septin9, Cbfb, Mrpl11, Cox6a2, Dync1i2, Nid2, Wsb2, Scn4a, Anxa1, Gclm, Tacr1, Poglut3, Alkbh3, Inhbe, Marcks, Btg2, Pecr, Ifngr1,
Fgf9, Son, Mrpl18, Myl3, Dot1l, Capn15, Faap24, Msl3, Tubb5, Tnnt2, Nrep, Cdkn2c, Tnfsf12, Rnasek, Golga7, Shmt2, Vdac2, Dusp11, Mfn2, Prkd2, Zfp219, Dapk1, Pccb, Enc1, Eif4a1,
Rps6, Irf7, Ccdc141, Vdac3, Atf3, Cops4, Kank1, Pon2, Mfap5, Gsta2, Cabcoco1, Rpl12, Tmed9, Uqcrc2, Nme2, Stard7, Hnrnpk, Lamb1, Spink8, Smpd1, Hadhb, Ltbp4, Casq2, Mavs, Cidea,
Tmed2, Khdc4, Dnpep, Col6a1, Rbm39, S100a4, Plaat3, Cfl1, Cox5a, Pdk4, Rpl23, Slc6a8, Ppp4r3a, LOC100125365, Tfrc, Cd48, Rpl10, Acat1, Akr1c14, Shank3, Tubb4b

Down-regulated or lower (254):
Acaa2 Acadl Acads Acly Acta2 Adamtsl4 Adprhl1 Alas2 Amfr Anapc11 Anapc5 Ap2m1 Apoe Arhgap21 Armcx3 Atp5f1c Atp5f1d Atp5mc1 Atp5mc2 Atp5pb Atp5po Atp6v0b Atp6v1c1 Bach1 Bckdk
Bsg C17h6orf62-ps1 C18h18orf32 C1qbp Ca14 Calm2 Calm3 Cavin1 Cavin2 Cavin3 Ccnd2 Cd1d1 Cd74 Cdc42 Chpt1 Ciapin1 Cisd1 Ckm Clpx Clu Coa5 Cops9 Coq10a Coq7 Cox7a2l
Cox7b Cox8b Crat Cryab Csde1 Ctdsp1 Cul3 Cuta Cxcl12 Dcn Dcxr Ddit4l Ddx6 Dhrs11 Doc2g Dram2 Dsp Ece1 Echs1 Eci3 Eef1b2 Eef1g Egln3 Ehd4 Eif3g
Elp2 Etfb Fam120a Fech Fh Fhl2 Fitm2 Fmc1 Gatad2b Gbe1 Gja1 Gnb1 Gpc1 Gpx3 Guk1 Habp4 Hbs1l Hhatl Higd2a Hopx Hspa5 Hspb6 Hspb8 Id1 Id3
Idh3g Immt Inha Iqsec2 Isg20l1 Isoc2b Itgb1bp2 Itm2c Ivd Jup Kansl2 Kansl3 Kcnk3 Kiaa1191 Klf4 Lamp1 Lamtor1 Ldha Ldhb Lix1l Lypla2 Macrod1 Maf1 Man1c1 Manbal
Mcee Mdh2 Mfge8 Mims1 Mlip Mlycd Mmp14 Mrpl15 Mrpl27 Mrpl42 Mrpl45 Mrps35 Mtch2 Mylk3 Nap1l4 Napa Ndufa3 Ndufaf8 Ndufb11 Ndufb5 Ndufb7 Ndufs2 Ndufs7 Ndufv2 Nit1
Nudt4 Obscn Pacsin3 Pdk1 Pdk2 Penk Pfdn1 Pfkm Pgam1 Pgk1 Phospho1 Pitpnb Pkdcc Pkig Plec Pln Pmm2 Pmvk Pnpla2 Polr2c Popdc2 Ppa1 Ppp1r14c Ppp1r18 Prdx2
Prph Psma6 Psmb3 Psmd11 Psmd6 Psme1 Ptgr2 Pth2r Ptp4a3 Pts Pttg1ip Puf60 Pxmp2 Rab3a Rab4a Ramp2 Rangrf Rbpms2 Rd3l Rere RGD1561181 Rhot1 Rpl32 Rpl6 Rps10
Rps3a Rps8 Rrad Rraga RT1-Da S100a1 Samm50 Schip1 Sdhb Sdhd Selenow Serf2 Sh3bgr Sirt5 Slc16a1 Slc25a3 Slc25a36 Slc25a4 Slc2a4 Slc38a2 Slc48a1 Smad5 Snw1 Sod1 Sparc
Sptbn1 St3gal6 Stmp1 Suclg1 Dst Sypl1 Thada Timm21 Timm23 Tle5 Tmcc2 Tmem147 Tmem14c Tmem256 Tmem38a Tmem50b Tmem82 Tpd52l1 Tpm1 Tpt1 Trak2 Tsc22d1 Tsc22d3 Ubqln1 Ucp2
Vegfb Ybx1 Ypel3 Ywhag

Set: Labetalol-60 mg/kg in Water-Rat-Heart-3d
